Organism: Homo sapiens
Source: BioGRID ORCS
Library: Avana (CRISPRn, knockout, Cas9)
Format: Pool, negative selection
Genes scored: 17670
Analysis: CERES
Hit criterion: Score.2 (FDR) < 0.05
Study: Meyers RM (2017), PMID 29083409

Hits (2056):
PSMB3, RPL37, NARS1, POLR2L, CCT3, PSMA6, DDB1, EEF2, AIRIM, SNRNP200, SNRPD1, DBR1, PSMA3, EIF2S1, GINS2, RAN, LSM2, TBC1D3C, POLR1C, SF3A1, CDC16, FARSB, CDC45, TXNL4A, PSMB4,
SARS1, TUBB, RUVBL1, PPWD1, AARS1, PSMB5, PSMD14, LUC7L3, PRPF8, PHF5A, TARS1, YARS1, NEDD8, SS18L2, THAP1, UTP4, RPL23, CDC123, RPS11, WEE1, SNRNP25, CDK1, POLR2J, XAB2, PCNA,
SNAPC5, SNAPC1, PDRG1, RPS6, SPC24, FAU, RCC1, YRDC, SNRPF, RRM2, RNGTT, ESPL1, DTYMK, EIF3A, PSMD7, UTP15, PAFAH1B1, CHAF1B, MAD2L2, COPB2, POLR3H, POLR1A, RPS20, RPL4, PSMB6,
SRSF2, POLR2I, NUDT21, POLD3, KIF11, BUB3, HAUS1, ZMAT2, RPLP2, CDK7, KPNB1, PUF60, MRPL21, RFC3, TRMT112, COPA, DDX49, UBL5, RPL12, MYC, XRCC6, PSMA1, BUD23, NEDD1, NCBP2,
MAK16, INTS9, SF3A2, RFC2, RPS16, RPL8, PCBP2, RPP21, TXN, NCAPG, ISCU, VPS25, ATP6V1B2, NIP7, CDC23, VCP, PRPF31, POLR2E, DPAGT1, ATP6V1G1, MARS2, POLE2, RRM1, BUD31, HNRNPK,
BUB1B, RPS13, RPL24, TBC1D3H, ATP6V1F, HMGCS1, SCAP, RPLP0, ATP6V0C, LRR1, POP5, DHX8, SAE1, ANKLE2, ETF1, DHDDS, CLTC, RPL27, NAA15, LONP1, RPL18, ARL2, RPL11, POLR3K, CSNK2B,
WDR82, TAMM41, LYRM4, TUBGCP2, KARS1, UBE2N, POLR3A, YJU2, HSPA9, DDX47, SBDS, ANAPC11, INTS11, FBL, DDX56, MMS22L, RPS9, GPN2, ATP1A1, SUPT6H, TRNT1, CCT4, COPB1, TIMM10, ZPR1,
SF1, LTO1, PWP2, DHX37, RPS29, RUVBL2, PSMA4, PELP1, PLK1, PRPF19, MIS18A, GGPS1, INTS3, TRRAP, CCT2, TRAPPC3, PSMA5, ALDOA, DNAJC17, AFG2B, PMPCA, EARS2, CDC27, PFDN2, BIRC5,
CLNS1A, MRPL57, CDC20, RPL3, MCM7, COPS6, WDR7, CHEK1, DONSON, SMU1, EXOSC8, OSGEP, SRP14, SF3B3, TOMM22, CHMP2A, MED8, WDR43, RSL24D1, MRPL33, GPN1, RAD9A, TIMELESS, SNAPC2, SRSF7,
WDR18, ATP5ME, POLR2C, COA7, POLR2B, RPA1, ATP6V1A, USP5, RBM25, CENPN, TRIAP1, DDX55, RPAIN, XPO1, LSM7, RPL32, NDUFS5, CRCP, PSMA7, SDE2, ATP6V0B, SNW1, SFPQ, NOP58, EIF1AD,
SNU13, NOC3L, SNRNP70, RPL9, PSMD3, SPOUT1, COPG1, DTL, MCM5, RPL10A, CPSF4, DDX54, RACGAP1, SF3B4, SNRPD2, EIF5, URB1, NOL10, CDIPT, NFS1, TBCB, SNAPC3, ALG11, EIF3I, EXOSC4,
DCTN5, CARS1, MRM2, RPL14, AURKB, EIF2B2, IARS1, POLR2A, SUPV3L1, PSMG4, TTC27, UBE2M, SRBD1, EIF3CL, ZNHIT2, TOP2A, PPP4C, ZBTB11, NACA, CHMP6, PRELID1, WDR5, TSR1, HNRNPH1, UTP20,
EIF3G, BRF2, NCBP1, ACTL6A, CDCA8, MTREX, CDK9, PSMD6, BYSL, TAF6, WDR74, PSMD4, CNOT3, RABGGTA, YARS2, EIF4A1, RBM22, MED30, NOP14, HSPA5, RPL18A, RACK1, METTL16, TNPO3, PRMT1,
GTPBP4, WDR55, CDC7, SNRPB, RAD51D, SF3B5, SRP54, IK, ATP2A2, SNRPC, PPP1R8, TANGO6, SMC2, PRC1, NOP2, MRPL18, MRPL53, DYNC1H1, MRPS16, ADSL, MCM2, RRP12, POLR3B, PTCD3, ORC6,
MED11, UQCRC2, TONSL, NUS1, RAE1, SOD1, WDR75, SASS6, AFG3L2, CYCS, RPL19, LETM1, RBM14, WBP11, PAK1IP1, KIF23, RPN1, NDUFA8, CDC5L, GFM1, CPSF1, PSMD13, TUBG1, MCM4, INTS1,
PCID2, HSPE1, NOP10, FARS2, HYOU1, GAPDH, UBTF, CENPW, RPS28, VARS1, GUK1, POLE, TAF1C, NUF2, ISY1, COPS5, RABGGTB, RAD51, SEC13, NAA50, NUP43, MARS1, PRIM1, NUP133, EXOSC2,
DARS2, IARS2, TIMM13, TUT1, ARIH1, ANAPC2, EIF3B, RPL5, RBM8A, COPS4, WDR12, CENPK, EXOSC6, SNRPE, MRPS12, TCP1, CHAF1A, GRPEL1, GEMIN5, MTPAP, PSMA2, SOD2, PKMYT1, CYC1, EMC3,
THOC7, ILF3, OIP5, TBL3, RPL7A, PRPF38B, NCAPD3, GINS1, NELFB, PABPN1, PRPF38A, MRTO4, NMD3, RPS15A, UFD1, PSMB2, U2AF2, KRI1, CTDP1, MTBP, TRAPPC4, MRPS23, CLP1, NOP16, HAUS5,
PDCD11, MRPS21, MTG1, SPC25, NDC80, CHCHD4, MRPL43, DNM2, MRPL12, RNPC3, MNAT1, PPA1, ELL, ANAPC4, CKAP5, PSMC3, DHPS, TUBGCP4, NUP93, AQP7, MRPL41, TFB2M, SNRNP35, POLR2F, CAPZB,
NOP56, GTF2B, HARS1, TUBGCP3, USP36, NAE1, CIAO1, COPS3, FOXD4, RTCB, PELO, CTCF, RPAP1, SEC61A1, RMP64, SBNO1, CHERP, CDT1, POLR1B, HSD17B12, PMPCB, BMS1, ROMO1, HARS2, CRLS1,
COA6, RPS8, KRR1, IMP4, SLC39A7, SRSF3, TPT1, U2AF1, RTTN, WDR3, LSM8, MRPL20, CRNKL1, GTF3A, DAD1, RARS2, GTF2A2, PMF1, FEN1, HAUS6, NOC4L, MRPL14, PAXBP1, RSL1D1, CENATAC,
GLRX5, PRPF6, POLR3F, SARS2, TRAPPC11, LSM3, NUP85, MICOS10, TOPBP1, CDAN1, RPS24, JAZF1, MRPL16, MRPS6, NAT10, UPF1, TARS2, SYF2, GARS1, AURKA, NOL6, RFC5, SUPT5H, LARS2, DHX15,
SMC3, RBBP5, IPO11, ERH, SSU72, MVK, MTG2, ZMAT5, RNMT, GEMIN6, CENPA, FNTB, WDR1, SDHB, UBA2, MIS18BP1, ARMC7, MRPL10, DYNC1I2, GINS4, NSUN4, ALG2, COPZ1, EPRS1, SYMPK,
ILF2, WARS1, UBE2I, MRPL34, NXT1, SNRPA1, INCENP, RPL17, URI1, RPS27A, MED6, PPP2CA, PLK4, PSMG2, ATP5F1D, ABCE1, WDR77, BRIX1, HNRNPC, CARS2, RPL38, NCAPH2, QARS1, ZNF492, ZNF830,
SENP6, POLR2G, EIF3D, ECD, TFAM, PGS1, SHQ1, PPP1R11, PSMC5, DDX23, RPA3, RPS25, NOL9, CWC22, ABCF1, TINF2, CCNA2, GMPPB, INTS5, ARCN1, PET117, CMTR1, CHD4, ACTR6, SNRPG,
MRPL32, SLC7A6OS, PRMT5, TRAPPC5, SLU7, CIAO3, RPTOR, ACTR1A, ELOB, NDOR1, POLR2D, TEN1, CFAP298, CTPS1, MRPS14, NCAPG2, H3C15, GAK, ECT2, EFTUD2, MRPL4, PSMC4, VMA22, YKT6, SART1,
NDUFAF7, RPS19, MAGOH, NCAPD2, CDC6, EIF3E, UBA3, PABPC1, TARDBP, NDUFB4, NIFK, RPLP1, AP2M1, XRN2, GSPT1, PRELID3B, DDX41, ZCRB1, NFYC, SRSF11, NDUFB6, SRRM1, IPO13, EIF2B3, ALG14,
RPS17, TRMT5, HYPK, DUT, PKM, IMP3, DHX33, LSM6, FARSA, PES1, SKA3, POLD1, KIN, DNM1L, RPP40, SAP18, CSE1L, TIMM44, DOHH, MDN1, ELP6, XRCC3, TPX2, CACTIN, LRPPRC,
NRDE2, SNRNP27, RBM19, RPA2, SGO1, COPE, RPS3, ACO2, SF3A3, MPHOSPH10, TUBGCP5, TOMM20, VPS13D, TRAIP, CEBPZ, COQ4, POLR1H, TPI1, NDUFS8, BORA, PCBP1, EBNA1BP2, RPL7, GTF2H4, IPO7,
VARS2, SLC25A26, PPP1R10, SRP72, MRPL39, TSPYL5, CHMP5, FDXR, SMG1, RBBP4, PI4KA, GPN3, THOC5, RCC1L, RBM39, CDC42, DMAP1, NDUFAB1, PPIL1, DDX10, GMPS, RPL31, CHMP3, GET3, PSMC2,
RANGAP1, WDHD1, MRPL49, RPL35, VRK1, TTK, EMC1, INTS14, GRWD1, TRAPPC1, SF3B1, NAA20, HIRA, PSMD11, CDC73, ZBTB35, UQCRH, TFRC, FCF1, TMA16, PHB2, PTPMT1, GNB1L, TOMM40, RBBP6,
RPP14, PAM16, CFLAR, MRPS27, EIF4A3, ATP5F1B, RPS3A, SNRPD3, CIAO2B, RRS1, CPSF3, RIOK2, SSRP1, PFDN6, TTC4, RAD21, MFAP1, MFN2, SACM1L, NRF1, NDUFB8, METTL14, NSA2, COX7C, HNRNPM,
CUL2, LCMT1, GTF2E1, RPL37A, GNL2, KDSR, PSMG1, NVL, SEH1L, CEP192, HAUS3, EXOSC5, ERCC2, MRPL23, EIF6, STX18, SAP30BP, SF3B2, HEATR1, MBTPS1, COX5A, MRPL45, ESS2, ESF1, MEPCE,
EXOSC10, PPAN, SCFD1, NUP214, ATR, PIK3C3, MMS19, SREBF1, NDUFS1, PSMG3, IFITM2, PLRG1, LARS1, AHCY, ATP5F1A, RFT1, POLR1F, KANSL3, CINP, TAF5, NDUFA11, HAUS4, NUTF2, RPL36, PWP1,
RPL13, MED4, PRORP, RPL27A, RPP30, GTF3C6, NDUFC1, CUL1, GFER, HDAC3, TBCA, LSM4, TWNK, YEATS4, DNAJC11, TOP3A, SSBP1, SON, RNF168, SMARCB1, BRD4, DDX24, RPS18, NDUFB10, PSMB7,
RBMXL1, ARF4, PPA2, U2SURP, POLR1E, PSMC6, MRPS24, FBXO5, RAD17, NUP205, STARD7, SART3, CHORDC1, POLA2, MRPL27, DNAAF10, MED18, PPP6C, SETD1A, DDOST, CCNB1, UTP3, GMNN, CSTF1, ACTR8,
SNIP1, RNASEH2C, RPAP2, SUGP1, PHAX, TSEN54, METTL3, AK6, POLRMT, CCNH, SYS1, MED22, MRPL9, H2AX, TFIP11, KIF18B, ELP1, PCF11, CTNNBL1, DPH3, VMA12, RPS5, ZNHIT3, RNASEH2A, TICRR,
RPS15, TOP1, EXOSC7, NDUFA9, H2BC11, TELO2, PRPF3, PARS2, FOXRED1, SRSF1, TTI1, NDUFA6, NPLOC4, ELAC2, EEF1A1, MAU2, CIAPIN1, GEMIN7, HSPD1, MVD, RBM48, PRPF4, AHCTF1, BCS1L, ZNF407,
DAP3, NLE1, POLR2K, GPS1, COX17, NDUFB7, INTS4, MRPL55, PHB1, TIMCC, USPL1, DCPS, TRAPPC8, C1D, NSF, COASY, TXNL4B, PPP1R12A, EIF2B4, NSMCE1, INTS15, NELFA, EIF2B1, TIMM23, NDUFB3,
TMED7, PPIL4, RNPS1, SNUPN, RPL23A, PNPT1, GRSF1, MRPL13, HSCB, AFG2A, SMN2, RRN3, IPO9, TTF2, NRBP1, CCT8, SNRNP40, POLD2, HAUS8, YJU2B, MRPS18B, ZNF207, METTL1, TRPM7, TSEN2,
MRPS5, MCM6, RPS2, NDUFS2, NSMCE3, SMC4, ELP5, SRP19, EMC7, NXF1, AP2S1, RNF8, KAT8, INTS7, MRPL2, RRP7A, NUP107, AAMP, GBF1, GTF2A1, CCT5, DDX51, OPA1, NDUFC2, ANAPC1,
MIPEP, TBCC, MRPL38, MRPL15, RPL36AL, PYROXD1, SRP9, CEP131, POLR3E, NUDC, TACC3, MRPS25, CDCA3, TIPIN, VEZT, CPSF2, MED17, RPF2, ALG1, AGAP6, CHMP7, CNIH4, PGD, DYNLRB1, PSMD1,
RPF1, THAP11, GINS3, RPE, HINFP, NAPA, RPS12, GTF2E2, ATP5F1E, TRA2B, ATP5MF, SPATA31A6, PSMD2, CEP43, UTP18, RIOK1, PPP2R1A, DHX16, MCM3AP, OXSM, MAT2A, BRF1, EIF4E, SMG5, RPL6,
MRPL3, ANKRD20A2P, MTRF1L, AATF, ZC3H18, NOP9, YBX1, KHSRP, OR4F4, SRFBP1, EWSR1, ZNHIT1, PAF1, SCD, FAM86B1, DDX21, NDUFS7, NHP2, GNL3, CDC37, CHMP4B, MTOR, ARGLU1, XRCC5, ST20-MTHFS,
NAA25, THG1L, MRPL35, ZC3H8, DCTN6, NDUFA3, BCLAF1, KRABD5, MRPL54, SLBP, ATP5F1C, VPS28, SAMM50, COX19, TIMM9, SRCAP, SEC61G, SNAPC4, TEDC1, CTR9, TRIT1, COQ7, TICAM2, PTBP1, H2BC14,
MRPS34, NDUFAF3, UPF2, FXN, UBR4, POTEG, AHCYL1, NCAPH, AARS2, CHCHD1, EIF4G1, PPAT, COX6C, DDX42, CENPH, MRPS11, CSTF3, NUP88, MRPS2, DIS3, TLN1, POLG2, GATC, COPS8, NOB1,
USP37, RBM28, UFM1, ZFP69B, ATF4, PTPA, RPS23, DPH6, NUP160, RPS14, SKP1, SNF8, EMC4, PFN1, SKIC8, EFL1, KIF18A, COX6B1, NBAS, MSTO1, SUPT16H, ANAPC5, ACIN1, KAT5, LSM5,
CPSF6, MTFMT, GTF2H3, DDX18, BANF1, MRPS10, SPCS2, HNRNPU, VMP1, LIAS, DCTN2, EIF4B, PSMC1, ALG1L1P, OTOP1, CPOX, TSG101, CDC40, PAICS, EIF3F, VPS18, RPL15, ANAPC13, PSME1, PGAM1,
OSTC, FECH, DARS1, NUCLEOLIN, RPIA, VIRMA, PPP1R7, MRPS7, UBAP1, SDHC, DNAJA3, MAD2L1, RBM17, STRAP, SDHD, H2BC13, ELP3, CNN2, PLA2G10, ZNF574, THOC1, PNKP, AKIRIN2, ACTR10, NOL12,
EXOSC1, GFPT1, POLG, NME6, OGDH, HNRNPL, PREB, FASTKD5, METTL17, BRCA2, MRPS22, SEM1, PNN, PPIL2, ZBTB17, XRCC2, WDR70, ACTR2, PHF12, YEATS2, RTF2, MASTL, UBIAD1, MRM3, UBE2L3,
GTPBP10, MRPS26, MRPL50, SDHAF2, ATIC, MRPS9, ATP6V1D, EPN3, ADAT2, RBM42, ZNF559, AGAP5, CCDC86, CDK2, PYURF, DDX20, SPRTN, BANP, RTRAF, HUS1, PPIE, SNRPA, COX5B, FAM25G, ORC1,
ISCA2, TEFM, MRPL19, IDH3A, PMVK, CCNK, CMPK1, FNTA, KRTAP5-7, EEF1G, CFL1, PPARGC1B, PRPF40A, UTP23, UQCRB, ERAL1, ATP6V1E1, NOTCH2NLA, COX4I1, TAF7, FTSJ3, TMEM258, ATL2, RARS1, EP400,
SDC1, POLR2H, SRRT, TEX10, MRPL40, TRMT61A, UROD, PTPN23, CNOT1, LSG1, OR7A17, NPM1, WNK1, ACAD9, EEF2KMT, C9orf78, UQCR10, POLR3C, RPRD1B, EXOC4, MRPL17, TTI2, SRP68, PYM1, NDUFAF8,
SPCS3, WDR46, XPO5, TIMM17A, ATRIP, SLC25A3, COX15, GFM2, C1QBP, PDCD2, NUBP2, LENG8, SMARCA4, STIL, NDUFV2, CXXC1, MCM3, EIF1, ATP5PB, NDUFA2, LCE1C, FMC1-LUC7L2, GLE1, OR7D4, COXFA4,
CENPE, TAF8, MRPS28, POP4, LINC03124, MRPL46, ATP5MG, NFYB, SMG6, WDR33, UQCRC1, ORC5, CHTF8, TGS1, EIF2B5, PPP1R2, DHFR, IFITM3, RAD1, PPP2R3C, EIF5A, ORC3, DSN1, UTP11, MTERF4,
NDUFA10, TAF10, CDCA5, SMNDC1, KIF2C, GNPNAT1, ZFP90, EIF2S2, MCMBP, FAF2, TPR, NUP155, ICE2, KCNA10, C3orf38, MED20, NOL7, GEMIN4, MRPS35, SPDYE1, BUB1, RCL1, ZNG1B, GGTLC2, GTF2H1,
HLA-C, NOC2L, SFSWAP, DDX28, NDUFS3, POT1, QRSL1, H2AC20, NDUFB5, ATP6V1C1, FIS1, UQCC3, WDR4, RPS27, EIF3H, NDUFB9, PFDN1, DHX36, NUP62, H2BC4, GTF3C2, SLC39A5, MRPL51, SYNE4, ZBTB7A,
MED9, COPS2, MAP2K7, LIPT1, KDM8, VHL, PRDM10, YY1, USE1, TSEN34, RFC4, HMGN2, COX18, GTF3C1, MRPS31, TOE1, EIF4G2, INTS10, ACOX1, EIF3M, PPP1CB, GTF2F2, DOLK, ATP5PF, TFB1M,
DDX6, SEC16A, RPL26, MRPL37, BOP1, LSM11, RBAK-RBAKDN, USP39, GTF2H2C, CCDC174, OR1J1, DNMT1, RBBP8, MRPL28, IYD, POLR3D, ENO1, GTF3C5, SMC6, HMGCR, DNLZ, STN1, CRIPTO, LTV1, ANAPC15,
SURF6, NDUFAF5, PEX1, HEMK2, GOSR2, INTS6, WTAP, NOL8, SIN3A, NARS2, MYO1H, VPS51, DYNLL1, NAA35, AQR, UQCRQ, CEP85, TTC1, MRE11, ARID3A, STX5, ELP2, NDUFAF1, CCND1, TIMM29,
ZNF236, SDHAF1, DDX59, SUMO2, RNF4, FAM32A, GOLGA8K, INS, POP1, TAF1B, IBA57, SRF, INTS8, RPSA, GJA3, CDK11A, DDX11, RPN2, DNAJC9, POLR1G, MICOS13, CCT7, ATP5PO, ARRB1, RPUSD4,
ADAT3, CHMP1A, FASTKD4, HAPSTR1, BARD1, COQ5, PTCD1, NUDCD3, KTI12, TFDP1, SF3B6, GTF3C4, THOC3, KCTD10, RSRC2, PIK3R4, LEO1, GSTT2B, TBCD, SUPT4H1, RFFL, KLC2, NPEPPS, NOLC1, STXBP1,
MRPS18A, TRUB2, HSPA14, ESRRA, RTEL1, USP8, NAF1, EXOSC3, RPS7, PFDN5, TTC14, CACNB3, UQCRFS1, TAF2, VPS41, CNOT9, PRKRIP1, CPNE7, YME1L1, NDUFV1, PGM3, TCOF1, TSFM, NUCB1, C19orf53,
INO80, HJURP, IMPDH2, MRPL24, GATB, NOL11, RPL7L1, HMGA1, 729574, EEF1B2, CLDND1, RPL28, GALP, MAPRE1, THOC6, SPDL1, NFU1, PEX6, DDX19A, LSM10, PPY, SPDYE2, RNF40, MRPL47, DDX27,
NUP98, VPS37C, UROS, SLC25A25, PNO1, EXOC5, DDX5, GET1, SRSF10, NOS1AP, DRG1, CWC25, NBPF3, TBC1D3B, PPIA, RPL17-C18orf32, CLASRP, TYMS, TPP2, NUP50, DCLRE1B, UBA52, PDAP1, RPL34, HAMP,
CFD, ANKRD49, RNF20, PTDSS1, WBP1L, ARHGEF7, ZNG1E, DIMT1, BCAR1, POU5F1B, NDUFA13, STRIP1, UBE2D3, LRRC37A3, TUBE1, CENPT, NOPCHAP1, CTC1, SKP2, ZNF284, OR4S1, DENR, DHFR2, ZSCAN20, TUBD1,
DMAC1, BCCIP, MZT1, NUBPL, PALB2, CDC26, SLC7A5, TP53RK, URB2, ZNG1C, COX10, TUBGCP6, MDC1, ICE1, PPRC1, ECSIT, URM1, SDAD1, RTF1, MRPS18C, PDCD6, RAB18, ZNF816-ZNF321P, ERVW-1, CYP2A13,
DDX19B, KANSL2, BAP1, TXN2, GYS1, MIS12, SUGT1, RPS19BP1, MYADM, AMER2, FAM219A, EXOSC9, GTF2I, H2BC6, SLC9B1, RPP38, MOCS3, SNRNP48, FPGS, SCO2, DCTN1, TMSB10, POP7, NPIPA1, COG3,
DPPA3, PARN, FIP1L1, AASDHPPT, TXNRD1, CFDP1, PSMD12, TERF1, KLF7, MRPL1, RRP1, ANAPC10, SPRING1, CUL3, MED7, DDX1, PUM1, RGPD6, UTP25, SLC38A7, GCN1, CYS1, INTS13, CCT6A, YAE1,
TAF1D, EMC2, BRAT1, CCAR1, NOP53, GOLGA6A, MALSU1, AURKAIP1, TRMT10C, C16orf86, ETFB, SKA1, DLD, OR2T3, FNBP4, ZNF511, LIN54, CCP110, EPS8L3, WARS2, NUDT4, TIMMDC1, NPAT, PSMB1, DCTN3,
KEAP1, RRP15, MTERF3, TAF13, SCAF4, CEPT1, DDX52, RPL41, TPTE, OR5K2, GCSH, RHOQ, KBTBD4, RAC1, MTRNR2L8, SET, CEP68, METAP2, SLC35B1, KRAS, C1QTNF4, COX16, TNNT2, NUP54, KRTAP9-4,
RBFA, REV3L, GTPBP8, SLC35G6, GAR1, DDX39A, RNASEH2B, ZCCHC9, MTRNR2L1, COX11, MLST8, FBLIM1, GTF2F1, THAP12, PPIH, GZMH, GPATCH1, GADD45GIP1, SETD2, UPK1A, SDHA, MT2A, NPHS1, NDUFB2, ORC4,
TUBA1B, IFT70A, KATNB1, BNIP1, TUBA3D, MRPS30, DNAJC8, ZNF253, SYPL2, ZNF254, BRCA1, AAAS, PPL, IPPK, DNAJC19, UFL1, COQ6, RMI1, HSPE1-MOB4, COA5, GPR137, RPS21, KMT2B, GPX4, MRPL58,
MED21, NDC1, SGF29, MECR, PRR22, MYBBP1A, YTHDC1, PDE4DIP, UBA5, CYFIP1, VPS4A, CAMKK2, KCMF1, H2BC3, AKR7A3, ACTG1, EXOC3, MRPL48, CWF19L2, PRAMEF17, RPAP3, PPP1R15B, MED26, MRPS17, NDUFAF4,
CTBP2, ALYREF, HMBS, SEPHS2, SLC22A17, TERF2, NELFE, NELFCD, MYCBP, EIF3L, ACTR1B, MCRS1, SMAGP, TIMM22, ATF5, PITRM1, LRIF1, SRRM2, ZNHIT6, NOM1, KRTDAP, EGLN2, PTMA, PCYT1A, MRPL36,
PFAS, DPY19L2, MRPS15, E4F1, CD5, DLST, INTS2, SRPRB, PPAN-P2RY11, CPAP, CHCHD3, MED29, ABHD17A, ACTB, BDP1, TEDC2, GPX2, TAF6L, PC, HCRTR1, EIF5B, FDX2, CARM1, PSG8, KCNC3,
SFR1, PCDH1, CCDC59, CDH5, ZNF468, LIG3, FBXL18, OVOL2, USF2, SMC5, STIMATE-MUSTN1, ZNF676, MPV17L2, TLE5, BET1, GLMN, PSMD8, OR51I2, HMGB1, GPR61, PEX26, ALAD, RINT1, KRTAP19-3, WAC,
ITGB7, VPS33A, TPRKB, NMT1, OR1E2, ISG20L2, TUBA1A, PPP1CA, ACHE, TMX2, MED28, ANTXRL, PALM2AKAP2, ITGAV, DR1, IFT140, FDX1, TMEM64, HGS, OR11H1, SSBP3, DMAC2, BCAS2, SLC7A8, WDR25,
LRRC37B, ZWINT, ANKS6, RNF5, TRIM49C, OXA1L, OLFML3, UGP2, TMEM127, H3C13, RFK, C19orf12, WBP1, MRGPRE, CMKLR1, PSMD9, ZNF442, TNPO1, OR4F21, MTO1, CLUH, LIN37, SEC61B, IGSF3, KMT5A,
KRT10, LIN52, CAPRIN2, DHX9, MRPL42, ATPAF2, PDCD7, ZNF335, RBX1, EPSTI1, ARPC3, NBEAL1, SETDB1, SMARCE1, SARNP, ZNF317, SIGLEC14, BUD13, KRTAP9-2, SLC7A10, ARGFX, FAM133B, CCDC106, FH, RBM4,
GSTM2, MSRB1, HNRNPA1L2, LTB4R2, RGS3, ZNF577, ACTR5, USP10, DRAP1, MRPL30, PNISR, GTF2H2, EMP2, ZFC3H1, NR2C2AP, ATMIN, PRR5-ARHGAP8, ARID2, ZNF138, ATP6V0D1, TRIP6, H2AC12, OR6C6, SRSF6, TUBB4A,
UBALD1, KCNC4, HECTD2, NUFIP1, TUBA1C, PIGB, CD101, ALX3, H2AZ1, COX6A1, OLFM4, TWF1, DPH2, SPTLC1, TEX2, ODAD1, STON1-GTF2A1L, B3GNT4, GTF3C3, GOLGA8N, MCAT, GOLGA6L6, NUBP1, ZNF24, FCGR1BP,
HS6ST1, TREML2, KLHL11, RUMY2, MYT1L, CFAP20

Screen: Cell-essential genes in HEC-50B
To identify gene hits at an FDR < 0.05, ORCS estimated FDRs for the CERES Avana dataset using customized gold-standard positive and negative sets of genes. The custom positive set included genes essential in at least 90% of cell lines in both the CERES Avana dataset (PMID:29083409) and the 10 lines included in Bertomeu et al. (PMID:29038160). The custom negative set included genes essential in zero cell lines from one of the two datasets and in <=10% of the other dataset.
Cells: HEC-50B (Endometrial Cancer Cell Line)
Setup: Timecourse, 21 Days
Phenotype: cell proliferation
